# BRD-K86995890

Organism: Homo sapiens
Source: Harmonizome dataset LINCS L1000 CMAP Chemical Perturbation Consensus Signatures
Set type: small molecule perturbation
Association: gene-small molecule associations by differential expression of gene following small molecule perturbation
Measurement: gene expression by L1000 assay

Increased expression (257):
MSRA, HAO2, DENND2D, ADRM1, HILPDA, ADGRA3, KCNA4, RNF185, PTMA, ACVR2B-AS1, CA4, TMEM144, ACE, RNF122, FPR3, GLA, PCDHGB5, TEX10, HJURP, CCL2, PNRC1, SERTAD3, COL9A3, CCRL2, TCN2,
GBA3, MT1F, SAP30BP, PADI2, HPCAL1, MYL6, SCAND2P, DIDO1, WDR45B, BMX, P2RY14, TAAR2, GNS, A2M, LITAF, PLIN2, KCNMB4, MOBP, ZNF394, KRTAP5-8, GIPC2, BSN, GGT5, ATP5MC2, CHST5,
SLC30A3, SLC17A7, LONRF3, MOGAT2, SLC18A2, SLC25A38, SEC14L5, PRG2, KMO, ARHGAP32, CD63, ATP1B2, SLC12A3, GOLGA6A, DHDDS, MT1G, PRG3, APOBEC1, ZNF235, PPP1R12B, PLEKHO2, SERF2, MDM4, ATG7, BEX1,
SLC47A1, RHPN1-AS1, HMGA2, LRRC19, RPS26, ARSB, UFD1, JAKMIP2, UQCRH, ICAM1, TIAM2, CNNM2, EIF3K, MCTP1, KPNA6, DCSTAMP, CTSA, S100B, RASA4, FMO1, SPINK4, PSMD8, TRADD, NDUFA1, IFNA14,
MXD4, SNF8, ZC3H7B, ZNF154, MC5R, SLC22A6, ACP5, LSR, ATP5PD, ISG20, UGT2B28, ADAP2, PLD1, PCBP2, PTPRB, AGRP, FKBP15, RNF186, FRZB, MT4, SIGLEC7, ATP5ME, TMEM176A, PLEKHA1, ADGRL3,
SLC5A4, DHRS9, IPPK, FCGRT, SSX7, GIGYF2, PIK3R3, COMMD9, OPHN1, HEXA, BBOX1, PIK3C2B, ZNF286A, KLF8, PRR13, P2RY4, CALB2, PPFIA2, SFRP1, GRPEL1, NPL, RNF130, ELOB, AJAP1, SNRPF,
TRMT2B, ADAMTS12, SMO, RTF2, COX6B1, EDN3, CHMP2A, OR2B6, INHBC, KLF6, MS4A3, SPINT2, RNF41, SCCPDH, GJC1, C1orf115, OTUB1, TRPM3, XKR8, HRK, CACNA1I, KIAA0513, ADAT1, SEPTIN4, COL4A5,
LZTR1, RNASET2, PTPRO, P2RX4, TAS2R1, NEURL1, CD5, CNOT1, PUM1, KIAA0319L, FCER1G, NDUFAB1, LINS1, CAPN9, PSMA7, COX6A1, RSRC2, EIF4EBP1, PDK2, RTL8C, TRNAU1AP, TBC1D30, AFF2, ACE2, CNR2,
ANKRD34C, KIAA1549L, GJA4, KIF5A, ZNF207, SLCO1C1, GPD1, PROZ, USH1C, GPRC5D, PSMD1, KCNK12, CRYBB1, BFAR, CS, IDI2-AS1, KIR2DL4, HPGD, RCAN3, NUP85, CPED1, ETFA, CUBN, MPZ, CPA3,
KIAA0408, ZNF189, NDUFB4, RBMS1, RHD, NAIP, COPG1, MOG, CYP19A1, HNRNPL, ATF6, NR1H3, THSD7A, CCL8, PFN1, SECTM1, MPHOSPH6, PSME3IP1, MLXIP, CADPS2, DPP8, ATP5MF, MYO1C, SKAP2, ARPC3,
PGLYRP1, ZNF529, NTAN1, GNAT3, NDUFB8, GPRASP1, CYB5R2

Decreased expression (247):
VGLL3, USP20, CCN5, POU3F4, STK3, UPK1B, SLC30A5, FAM30A, GRAMD2B, TSSK1B, OXCT1, PTGES, ZNF606, RGS14, FNDC8, PLEKHF1, TMPRSS2, PPP4R1, IL15, EXTL3, ITGB2, MXRA7, FAT2, SMCO4, SNAI2,
AKAP4, LTA, ATMIN, COL5A1, CETN3, C1GALT1, SLC19A4P, RDH11, CACNG5, PRKCI, TENM4, MROH7, NAA50, BRDT, SUGP2, ZNF415, RECK, EIF4G3, ZDHHC13, APOC3, COL16A1, HAS2, CDH11, CDC42EP3, INTS8,
NKX3-1, CPLANE1, OSBPL3, HLTF, SMAD6, FBXO42, STARD7, ODAM, GOSR1, LEPR, PTGFR, XPO1, SPAG6, HTRA2, COLQ, SERPINB13, PDHA2, BACE1, DCPS, CDC14B, LMO7, PHF7, AQP6, FOXI1, NACC2,
ARHGAP28, EPB41L2, AKR1C2, BCL7B, THAP12, TASOR, DDX11, SMARCA4, ODF1, TDO2, FCER2, CD1D, EXD2, SH2D4A, SKIC2, RHOBTB3, KIF2A, DZANK1, ZNF318, MAP3K4, BICC1, CR2, MTOR, EGFR, MPZL1,
ADRB1, IFI44, RYK, UBOX5, DDX60, F2, FBXO22, ONECUT2, WRN, ERMP1, SEPTIN7, VPS13B, DPY19L4, ZPR1, CYP2E1, AHR, MTDH, SLC12A8, ARFIP1, C4BPB, WNT2B, HEATR6, COL3A1, IL36A, CENPB,
SGMS1, KCNK15, MED4, DDX4, ARAP1, ACSBG2, SRR, VAMP4, ATP10A, AREL1, MAP4K5, RAD17, FMO3, HTR1F, EHBP1, HSDL2, CAPZA1, CD22, ADH1B, ZNRF4, PPP1CB, GGPS1, KLK2, MAL, NUP155,
MN1, CRNKL1, HEG1, TSPYL5, FOXA2, KPNA3, MAPK1IP1L, MEIS1, SPANXD, PMPCA, ARL4D, SERPINC1, SPEF1, EED, NCAPD3, NYNRIN, LAPTM4B, ALPP, TGM1, SPA17, SIX1, ATRN, DPYSL3, MACROH2A2, GLS,
BMI1, TRAK2, LYPD1, G3BP1, DRD1, OXT, ZMYND10, KRT24, PSMG1, AFDN-DT, LOX, RAB14, PCYOX1L, IPO5, DPYD, CALCA, PRB3, PDZD7, PEX6, PDIA5, ACTL6A, SERBP1, BST2, ATP7A, FRS3,
MAPRE3, CLPB, SIM2, WNT5A, CYP1B1, CCN4, CREB3L1, RSAD1, TMX1, PDGFRA, ARSJ, TMEM100, BCAT2, DNAJC13, NDST2, ITGAV, HMGXB4, APPBP2, LOXL1, ITGB8, PDE9A, HTR3B, CHD3, EEF1AKMT2, CP,
ZNF177, PANK2, GRIK4, POFUT1, ZNF112, AMOTL2, KCNJ1, LSM6, ASTN2, TRIP6, ABCC4, ANGPT1, FGF7, SLCO1B3, PRPS2, ST7L, ZBTB32, PDXK, SLC25A32, TYMS, CSNK2A1, ADAM12
